Gene list: CRCGN015_MCF10A.WT.HP_24H:I16
Species: Homo sapiens
Database: Harmonizome dataset Carcinogenome Chemical Perturbation Carcinogenicity Signatures
Description: hc yellow 4 99.8 um perturbation at 24 h in MCF10A.WT.HP (Carcinogenome)
Set type: small molecule perturbation
Association: gene-small molecule perturbation associations by differential expression of gene following small molecule perturbation
Measurement: gene expression by L1000 assay

Increased expression (28):
ADGRE5, DYRK3, SNCA, ADAT1, EPHB2, PDIA5, PKN1, CLNS1A, POLE2, FKTN, COQ8A, NEK4, LARS1, PINLYP, ZNF189, SERPINB8, ASH2L, SLC22A4, AAMDC, CDK20, FBXO11, KCTD12, TLCD3A, STX18, NARS2,
CCNG1, RBP1, TFCP2

Decreased expression (19):
TSPAN4, DERA, DHRS7, PGAM4, ARPP19, PIK3C2B, TENT4A, MTERF3, CEBPZ, STX4, TGFB3, PTPRM, CSRP1, NINJ1, SFRP5, BTAF1, EMCN, CST2, LUC7L
